Gene set: CRCGN015_MCF10A.WT.HP_24H:O01
Species: Homo sapiens
Database: Harmonizome dataset Carcinogenome Chemical Perturbation Carcinogenicity Signatures
Description: UnTrt perturbation at 24 h in MCF10A.WT.HP (Carcinogenome)
Set type: small molecule perturbation
Association: gene-small molecule perturbation associations by differential expression of gene following small molecule perturbation
Measurement: gene expression by L1000 assay

Increased expression (30):
PPARG KLHL21 ABHD4 IGHMBP2 MNAT1 CTNNAL1 HBA1 SLC25A13 TXNDC9 SLC27A3 NOL9 C1GALT1 DUSP11 GET1 TNFRSF4 TIMM17B TBPL1 CCNB2 KATNA1 BRIX1 PLIN1 CLDN15 RINT1 LBR IKBKE
ADAM10 SSX2 PRPSAP1 CAV2 CNPY3

Decreased expression (36):
GDF15, KIF14, MRPS2, CD81, STXBP2, SEC16A, NISCH, PPP1R26, UBAC1, FBXO21, COG7, RALGDS, NELFB, BRD3, TKT, CDKN1B, EDF1, ARID4B, POLR2I, PMPCA, ETFB, PRRC2B, IRGQ, ASPM, RABAC1,
ACOX2, PSMB7, NOL4, TSPAN4, MVP, PARP2, TYK2, GABARAP, BRD3OS, RNPEP, HIF1A
